Set: CRCGN015_MCF10A_48H:H03
Species: Homo sapiens
Database: Harmonizome dataset Carcinogenome Chemical Perturbation Carcinogenicity Signatures
Description: 3,3'-dimethoxybenzidine.2hcl 11.27 um perturbation at 48 h in MCF10A (Carcinogenome)
Set type: small molecule perturbation
Association: gene-small molecule perturbation associations by differential expression of gene following small molecule perturbation
Measurement: gene expression by L1000 assay

Increased expression (871):
AMDHD2, SUV39H1, ABL1, AXIN1, SLC37A4, POLG2, MLST8, CGB8, MAFK, MORN1, TBL3, ABCD1, DGCR6L, SCT, CLDN9, ZNF205, HCN2, NKX6-1, CEP131, ZNF787, MTNAP1, KRT86, KIFBP, AFF3, RAB40C,
CERT1, NPAS1, MTSS2, ENTPD2, USP20, PCYT2, OGFOD3, HAAO, MED15, HOXB3, ARMC7, CADM4, SLC6A11, GZMH, PNMA3, VRTN, LIME1, PTPN4, SSTR5, GCNT2, GCDH, ADGRB1, CEBPE, PRICKLE3, OPA3,
METTL25B, BCL7A, USP18, CCDC85B, ZNF282, POLL, RAPGEF1, PECR, INO80B, KRI1, NR1I3, RNLS, B3GAT3, CD160, MKNK1, PAGE4, HROB, LAX1, GABRD, OBP2B, PCDHB13, TP53BP2, PDE11A, NT5C, MATK,
RMDN3, IBSP, SH3GLB2, GALK1, NKG7, FUT5, MYL10, CNTFR, PDCD1, TMEM132A, CHRND, HTR5A, CLCN7, PLPP3, ALG12, RAB27A, ATP8B2, HDAC5, MREG, NKX2-5, CBARP, KCNIP2, APOBEC3F, MYL5, ZNF174,
CLSTN3, SSBP3, DGCR2, GRM1, CDHR5, ZBTB7B, BCL2L10, CDHR2, CCDC134, CHST2, TNFAIP8, HAND1, RENBP, ZBTB32, UAP1L1, IL2RB, TRIM11, KCNJ6, SLCO5A1, NLGN1, AMN, APOA4, CXCR5, VSX1, LFNG,
WNT7B, ITPKA, GPR27, SAMD14, ABCB8, GBX2, MYH13, CLCN1, HS6ST1, ADGRL3, KCNC4, FAAP100, THAP7, SLC1A6, CRYBB1, TTC38, DNAJC17, FAM246A, TOP3B, B4GALT3, CHRNA10, HAND2, ADAM10, MTHFR, KLHL22,
H2AC25, ZSCAN2, PLGRKT, CYP2W1, ST8SIA4, GPR31, CT55, ARSD, SLC52A1, PAX6, HRH2, CACNA1A, USP27X, TLX1, SLC6A7, SLC2A11, SLC13A2, EMID1, AKT2, STMN3, DUX4, IQCC, SRPK3, SLC9A3, KCNA4,
ALPG, E4F1, DNMT3L, NKRF, CD8A, FCER2, SEMA4C, TFEC, TRIM3, TRPM2, NFKBIL1, PLEKHF1, PDIA2, TRMT61A, TUT1, KCNQ4, CST7, GPKOW, BIN2, TACO1, MYBPC3, CD8B, APOM, IFT140, ZBTB14,
GABRA1, JPH2, GZMA, FLT3LG, ATP8B4, CCDC57, HDHD5, ASMT, IMPG2, PHF13, NOL11, PKLR, CAMK2B, PAX3, BCL2, WIF1, A4GALT, SLC26A1, RORB, RHOH, NPLOC4, AMPH, ZNF365, KCNF1, CCL24,
HAGH, RRAGA, RNF125, BAAT, PRKCB, VPS9D1, EGR4, CHRNA2, SLC45A2, SACK1E, PRR7, ERCC2, RAX, IKZF4, MKRN3, ETV7, GTF2H4, POU3F2, LIPC, KIF25, TREH, CAMK1, ALG6, TMEM187, P2RY10,
ELP4, RAP2A, TAF6L, SLC25A10, SIRT1, OR5I1, FGGY, PFKFB4, SOCS1, DCC, ZNF74, CUTA, MRPL4, CDH22, MLLT1, CABP2, PARVB, MGAM, SMAD7, ADORA1, INPP5J, GPR183, CDADC1, ODAD2, CNPY4,
KHK, GADD45GIP1, CCL5, OGFOD2, PTCH1, CXCR3, MAPK6, ADAMTS7, TLE6, TEF, PI4KA, PRKACG, PDE1B, DECR2, CCDC22, SYP, CCDC86, GKN1, RXRA, HHLA2, SPAG8, MYH3, ALPP, ABO, SORBS1,
TSPAN9, XYLB, IL18RAP, RFXAP, CPLX2, KLRD1, TRIP6, PSPN, GDF9, MAPK4, MATN4, RBPJL, GALNT12, TSR3, HLA-DOA, BIRC7, ACO2, TRIB2, RBM15B, ASIC4, RAB3IL1, SLC8A2, ANTKMT, BCL2L13, PKD1,
TBC1D22B, LGMN, WBP2, RNF208, COL13A1, SSTR1, RGS9BP, FIS1, LMF1, TSPO2, PHYHIP, KCNA2, PPFIA2, AKR7A3, TAB1, KLRC4-KLRK1, PRMT7, MTNR1B, RNF216, NCR3, TAOK2, TRPV6, GAGE1, FUZ, SLC18A3,
HNRNPCL1, SLC30A10, CXCL13, GJA3, TTLL1, SMURF2, LGALS14, EPHX2, ITPK1, SPINK2, MEP1B, FBXL15, NPAS3, CDK3, HAPLN1, SLC25A11, CCDC106, SIRT7, ACE, ADAMTS13, SPEG, RAB26, TAAR2, GRAP2, SERPINA4,
CHRD, PGM5, EHMT2, HMGXB3, EXD3, ZNF671, CACNG2, TMEM259, EZH2, KLRB1, ECI1, TRMT2A, TDRD1, CDC42EP4, MEPE, SOX13, POLRMT, ASB4, RCAN3, NFIX, FOXN2, ZNF146, RND1, SERPINF2, SPATA31C1,
CD180, TRAPPC6A, LBX1, DHRS11, SH2D1A, MECR, TP53I11, APEX1, AGBL2, SPTBN2, GZMM, SLC22A11, NEUROD4, CRYM, SHPK, FGF8, NTN3, HRH3, KLHL1, GSK3A, EDA2R, SOX14, GNB1L, SNCB, ZG16,
FOXL1, SEMA7A, EPHB6, TIMM44, CHST12, SGF29, NCAPH2, B9D1, CACNA1B, RNF115, RRAGB, AGAP2, DCAKD, RASA3, GRM2, SLC7A9, HDAC11, EPHA5, HEXA, CDKN2AIP, KCNA10, SLC17A4, MRTFB, ZNF148, FN3K,
PQBP1, OR7C1, CXCR6, RBM38, TMSB4Y, TBX4, TSPAN32, KCNC3, TPST2, ANKRD44, LGALS3, OSGIN1, CATSPERH, SLCO4C1, KLHL36, IRF2, NRG2, PHGDH, CHKA, PBLD, ACAD10, MPIG6B, PIGQ, CCIN, ATP6V1E1,
ITGB7, NUDT18, NEURL1, OSBP2, ARHGAP28, ETS1, SF3B4, SOX1, TP53TG5, AMBN, TRPM3, CYP2A13, POU3F4, LOC102723996, ZXDA, SRRM5, SNN, LCN1, HPSE2, CER1, AKAP7, SLC28A1, PYCR3, MAPK8IP3, GFI1B,
SDK2, LGSN, WDR33, TMEM120B, WNT6, GTF3C5, AMOT, LRRC61, MBTPS1, TESPA1, ZIC4, OSBPL7, ADCYAP1R1, VPS50, TREML2, ZFPM1, ZNF480, CPLANE2, NUDT2, OTOR, PTPRS, GLYR1, RPL10A, LTF, SYMPK,
PLCL2, HS1BP3, IDH3G, CES3, LDHC, MASP2, P2RX7, KLF13, CNNM3, PAM16, DTNB, ADRA1D, ABCB11, GBA1, RGS20, IHH, GBX1, SIX6, ELOVL5, LMAN1L, ZBTB22, EYA2, TPSD1, MAP3K10, CRX,
NFE2, SPACA1, CYTH3, BTBD2, ARHGDIG, NAGPA, LMTK2, ALKBH4, CASS4, HIC1, FSHB, TNFRSF14, LYRM9, FCMR, SLC1A2, NSG2, DMPK, CCL16, ADAMDEC1, CEMP1, UBTF, RUBCN, RAG2, PTGDR2, PLP2,
CD7, TRIM49D2, ATP6V1G2, CLCA1, PACSIN1, LCP2, H2AC11, SLC12A9, TDRKH, KDM8, CSF2RA, CSNK1D, HPCA, DEAF1, ZNF460, HNMT, IL12A, HPS1, SLC18A1, PBXIP1, AMELY, ZNF76, LMO1, TAC4, CRKL,
KCTD13, GPR162, NMUR1, GPR88, HPR, GABRB3, FGF17, DTWD1, PTCD1, HOXD13, FAM3C, NAA11, DUSP14, SLC17A7, CA5A, NARS1, IFT54, MAN1B1, P2RY6, PRODH, AARS1, NPTN, IL9R, ALAS2, F13B,
PTPN22, TMEM160, H2BC3, JPH3, ATXN7L1, PLA2G7, MITF, IL7, ETHE1, STAG2, SYTL2, KCNQ3, SPEF1, AGAP1, PCDHB12, SEMA6B, NUP133, SLC22A7, ATP4A, DLX6, CCDC70, P3H3, EXTL3, CRYGB, ASL,
B3GNT4, DEPDC5, STOML1, PHF7, ILRUN, GSTT4, PIPOX, HSFX2, TBC1D10B, PTP4A3, ATOX1, MAGEA8, ZNHIT2, CASP3, WNT3, GNLY, SCN3A, ADGRD2, KRT3, ZFPL1, OR7E24, SLC27A5, PDE6A, ARHGAP35, HYDIN,
TMEM50A, PPP1R2C, DNAAF8, RAMP1, KHSRP, ADM2, CD84, TRPM8, ANKZF1, LY6G5C, ATG12, ADRA2C, TOMM40, ABCA7, CSF1, PDHX, HIP1R, EHHADH, SERGEF, PRKAR1B, PIK3CA, ZXDB, PCOLCE2, CACNG1, LANCL2,
PDCD6, KRT33B, TDRD3, SYT5, KLK14, DIO3, NOC2L, PCDHB6, ETV2, MTMR10, DPH5, DLGAP1, WDR91, VAX2, ZNF385D, APMAP, LINC02210-CRHR1, SULT1C4, POM121L2, HRK, RANBP1, TNNT2, IKZF2, LRRC31, TMEM38B,
PSD4, GUCA2B, MAP1S, TMEM101, NANOS1, HCRT, CACNA1G, FAIM2, XCL1, TAS2R4, NPPB, MED24, EYA1, RPRM, IL26, TUBA8, FAM50B, ZNF571, LINS1, CFHR3, CD247, ENPEP, RPUSD2, FGR, PPAN-P2RY11,
ATP6V0C, CD2AP, TRIM46, NECTIN1, PTPRJ, NUCB1, MUC6, PCDHA2, RAB17, WSCD1, KRT38, SLC35A2, NDUFAF5, CASC3, CDK5, CIB2, NEUROG1, CITED2, FAM120C, PNMA2, PLAAT2, AKAP4, SNX3, RAPSN, ZNF688,
SHMT2, KRT1, AVPR2, CHRNA4, HCFC1R1, ADRB1, BFSP2, KYAT1, TSR2, CSN1S1, IKZF3, ARR3, LLGL2, LUC7L, PAX9, TYR, SIX2, EIF2B1, TEX2, HDAC6, PTDSS2, ECSIT, PSTPIP2, ERN1, CPLX3,
RBFOX1, MRAS, SERINC1, ACTC1, TMC5, PALM, SCN2B, PPP1R37, GPR32, RNASE6, FKBPL, DNAJC24, LMX1B, KCNJ13, PACSIN3, HTR1E, IQSEC3, OXCT2, PSG11, ZDHHC24, RANGAP1, FGF6, HOXD12, BOLA1, RPS6KA4,
TRMU, NKX3-1, FAM117A, P2RX4, LAIR2, GHSR, FRRS1L, CHST11, PRR5, ERO1B, JAKMIP2, PCDHGA9, F2RL2, PRDM9, MYL4, BORCS6, OPRD1, CNGA1, ARHGEF16, TIMM9, RTL10, NMD3, ACVR2B, RARA, GSTM4,
GRIA4, CCT8L2, GJA8, LRFN4, HOXD10, RASGRP1, STC2, KLHDC2, COQ4, CALY, TRO, SEPTIN5, PEDS1, KRTAP1-1, ABHD14A, ULBP1, TNFSF14, KANK2, GAST, ATP6V0A1, NAGLU

Decreased expression (191):
ANXA3, LOC124907782, MSMO1, HMGCS1, ATP8B1, XPNPEP1, TMA7, HAUS2, STXBP2, HSPA1A, RAMP3, MKNK2, PRR11, CNDP2, SQLE, HSD17B7, DIP2A, NGRN, VAT1, CRYZ, AEBP1, OGFOD1, DAPP1, IGFBP7, PDLIM1,
GNG5, DENND3, NUAK2, GPX2, SEC61A1, PTK6, TAOK1, NUDT9, THSD1, ADIPOR2, CRYBG3, COQ8A, UBE2A, TOMM34, QRICH1, DVL3, ALPK1, THBS4, TTPAL, AP1G1, LMCD1, LYRM1, GOLT1B, TIRAP, TENT2,
ADGRA3, FAM111A, TSPAN31, GLTP, ABHD18, EI24, PODNL1, AREL1, GPX3, CCP110, CD24, LGALSL, ADAM17, TOPBP1, LMAN2L, TGFB1I1, GNE, ISOC1, FNBP1L, NUP93, HMGA2, DUOX1, PSMD11, GFUS, ARAP3,
KLHL21, SCRIB, SMN2, ZBED2, SRPRB, PRRG1, IQCB1, ENTPD4, MFSD1, SLC25A32, ARPC3, PDCD4, PDPN, NBEAL2, ATP5F1E, IGF2BP2, LRRFIP1, COMP, WRN, NID2, SNRPF, TOMM6, SNX1, CCN2, TFCP2L1,
TMUB2, GPSM2, CTSD, ARHGEF28, ID1, LAMB1, SLC12A2, SH3TC1, LSM5, INPP5D, UBAP2, POLR2K, SLC19A2, ZNF611, AAR2, NOPCHAP1, NOD2, CDKN1B, ATP5ME, TFG, COPG1, HCLS1, CMAS, COL17A1, PTMA,
VPS28, TRIP12, ARGLU1, UBR7, ELOVL1, RPS26, GRPEL1, RPN1, EBNA1BP2, JAM3, COL10A1, BABAM2, BBIP1, ZNF329, CETN3, DGUOK, SPECC1L, SNRPG, TOB1, ENOPH1, RABGGTB, MINDY3, WDR3, C2CD2, ORC6,
GSTM3, SYBU, TPPP3, VIM, LY75-CD302, PRKRA, ACACB, CDK4, CXCL2, TDG, COX6C, IST1, SEMA3G, PABPC3, UFM1, TM9SF2, PRKX, NME2, MRPL34, AHNAK2, PTBP1, MACIR, WDR43, POLR2C, SLC31A2,
RLIG1, PRPS2, EIF2B5, CAVIN1, THBS2, RAB5IF, RPA3, KIN, GAS6, PRSS3, DDX27, WWP1, NKIRAS2, ASAH1, RBM22, SLC7A6
